Organism: Homo sapiens
Source: Harmonizome dataset NIBR DRUG-seq U2OS MoA Box Gene Expression Profiles
Set type: drug perturbation
Association: gene-drug perturbation associations by differential expression of gene following drug perturbation
Measurement: gene expression by RNA-seq

Increased expression (4):
- ATOX1 (antioxidant 1 copper chaperone)
- MYL12B (myosin light chain 12B)
- COX8A (cytochrome c oxidase subunit 8A)
- RPL37 (ribosomal protein L37)

Gene list: CB-05-AU50_0.1uM
Dose=0.1uM, N-(3-hydroxy-2,4-dioxo-1H-quinazolin-7-yl)acetamide, Nucleotide Excision Repair Inhibitor targeting ERCC1, ERCC4, FEN1 (Novartis, 332819)
Link: https://pubchem.ncbi.nlm.nih.gov/compound/332819
